CPC012 NEU 24H-BRD-K18074178-10.0
Homo sapiens, Enrichr library LINCS L1000 Chem Pert

Set type: genes differentially expressed after treatment with a drug or compound
Resource: https://clue.io/

Up-regulated or higher (33):
ANKRD12 APOBEC3A ARSD AURKA CASKIN2 CAV2 CD40 CD80 CD81 CDK10 CEP97 CHRD CYP1A2 DDX31 DNAJB2 ECEL1 EI24 EP300 HUS1 IL22RA1 INHBE ITGB5 LPCAT4 NPAS2 PREPL
PRR14L PRSS23 TAF6 TBC1D1 TCF3 XBP1 ZNF821 ZNF83

Down-regulated or lower (43):
CD7, FAM149B1, EPAS1, KIAA0319L, ECPAS, KLK8, DKC1, ADM, CHKA, EPS8, MYO10, MMP1, ADCK2, KCNAB1, ADH7, NR3C1, COMMD4, MCM3, ZNF22, EFCAB11, DLK2, PMP22, ELK1, FGA, EIF1AX,
CENPN, DDX4, ANKMY1, PPID, SKIC2, NR3C2, CREBBP, IGFBP1, EVL, FAM163A, C6orf62, CUL9, PTPN13, CAMK2B, CD83, HERC6, APOL5, ASPH
